ATM KD HUMAN GSE54268 SAMPLE 688
Homo sapiens, KEA3, kinase perturbations GEO library

Content: genes that change after a single kinase is perturbed (GEO study)

Genes (412):
CSGALNACT1 AKR1B1 CFB MAPK3 TM7SF2 CYBA LY6E IL6 AGR2 MVP GLS TMEM187 ATOSA ABCC3 TLCD1 SPOCK1 TNS3 SIPA1L2 SOD2 TMC6 RPL13A CES1 CLDN7 MSLN KIF13B
HSBP1 F12 PADI4 GSTK1 FAM234A ZNF428 CD14 RARRES1 NINJ1 RHBDF1 LPL CHURC1 IGFBP3 CTSO MGST2 SERPINE2 MGMT CST6 NAT14 CHD9 SH3PXD2B ECHDC3 AKR1C3 FBXO32 ATP6V1B1
CXADR CTSD ITM2C NQO1 CRIP1 SCOC TTYH3 SLITRK6 VSIG10L TST PAPPA TMT1A TENT5A CHCHD10 ACKR3 SMIM19 VGF MANSC1 ZC3H12A RNF24 SLC9D1 TNFRSF21 MSRB2 NUP210 HOXA5
BCL6 BSPRY LYPD3 SLC44A3 KRT15 BRI3 BDKRB1 ANKRD33 NCCRP1 GCHFR PLXDC2 PLCXD3 GLRB C1QTNF1 SYNE4 TMEM132A IFNGR1 SCARNA9 H2AJ GNE PROM2 NPEPL1 SLC6A14 KCTD13 LCP1
NME3 GBP2 DENND2D BIN1 RERG CREG1 PIR EPDR1 GABARAPL1 TNFAIP2 AKR1B15 SQSTM1 ELL3 SHROOM3 MGP TRAPPC6A WNT5A GCNT3 EPHX1 TYMP MAFB PDGFC IMPA2 FTH1P3 GDPD3
DECR1 CHST15 COBL MYEOV TMEM125 SLC33A2 OXR1 ELF3 CEACAM6 TMC4 TRIM2 KLHL22 TEAD2 NOX5 PI3 ABCB6 NDUFA3 PLAAT3 AKR1C2 IRF2BPL CXCL8 TXNRD1 MFGE8 DPP7 KRT16P2
ASS1 RNA18S5 BAMBI DENND11 FGF2 HOXA9 GPX2 CYP4X1 BCO1 NMB SERPINB4 DNAL4 ZNF581 PAM GPNMB FTH1 QPCT NR4A2 SRGN PLAC8 BGN ARK2C ALDH5A1 TMEM42 TMEM179B
TMEM45A LXN CFD KYNU KRT8 ANPEP BTG1 TNFRSF11B SERPINA3 IDH2 LOC644936 STC1 PITX1 ITGB2 MFSD1 NHERF1 EXT1 YPEL5 LAGE3 ZNF217 KRT24 APRT SAT1 PPL PDZK1IP1
ABCC2 PTPRK RPL28 CREBRF GDF15 DECR2 NICN1 ACSL1 CLCA2 CLDN1 CTXN1 CLIC3 GATA3 ETFB CYP24A1 HMGCS2 AKR1B10 TNFSF9 SPRR1A HBP1 RAB26 LOX KLHL24 GSE1 CCL20
H2AC19 IGFBP6 TSKU NUCB1 PINK1 PLPP2 ATP6V0E2 FAP BHLHE41 HTATIP2 LGALS7B ACOX2 TLR1 YPEL3 LIMCH1 FTL UBE2D4 CPA4 ID3 KRT16 C5orf46 HLA-B POGLUT3 S100A8 CELSR3
XDH FBXL16 CAT PTMS PTK6 LRP3 HES4 SPACA6 ATP5MK IL17C GABRE TIMP2 S100A7 ERVMER34-1 NIPSNAP1 OSGIN2 KRT80 BAIAP2L2 SEL1L3 ART3 KLK5 PTGS2 DIO2 SLPI GLMP
TBL1X BNIP3L PDK4 TXNIP KRTCAP3 SLC16A5 MALL PCOLCE2 CRABP2 RHBDD2 MAP1LC3B CNKSR3 FBP1 SLC16A14 ECH1 CXXC5 CSTB AKR1C4 ELL2 EVPL ETFDH NUPR1 RAP1GAP SEMA3C CEACAM1
ACAA2 COL8A1 DDIT4L H1-2 ROS1 OPN3 ANGPT1 H2AC20 BCKDHA CA9 P3H2 PKM NME4 PSCA ALDH3A1 CLDN8 SMIM14 VASN TMEM134 RDH10 RBM47 TNC SCPEP1 NOTCH3 GLRX
UBR5 CNFN PCBD1 DBNDD1 TMEM139 FXYD3 SOX4 ZFPM1 S100P CTSH CA2 PNLIPRP3 COX7A1 XIST GLB1L2 IDH1 CYP1B1 LAPTM4B MUC1 NAMPT RGCC NSMCE1 C3 SNCAIP CLN3
ADGRF1 ARL14 ARHGAP32 DEFB1 IL20RB PCED1B AZGP1 CPVL SPRR1B STC2 CITED2 CYP1A1 CYBRD1 MBOAT7 CD163L1 H2AC18 LEMD1 MIR100HG SIX5 PCSK5 ALDH3A2 CYB5A IRX5 PGD EPHX4
PTGES LCN2 ARID5B NCOA7 KCTD20 COXFA4L3 SLC35E2B BCL3 TCN1 MSRB1 FABP4 PLAAT4 CKLF S100A4 SLC25A37 PON2 TRIB2 CALB2 TMEM219 TMEM205 PTOV1 SEMA6A CD70 SPTSSA SLC16A4
IRX3 HS6ST2 S100A9 WFDC2 FUT3 CLCF1 TRIB1 CDC42EP4 TP53INP1 PCMTD1 SCG5 MARCKSL1
